# PSMB1

Organism: Homo sapiens
Source: Harmonizome dataset CM4AI KOLF21J CRISPRi Gene Perturbation Atlas
Set type: gene perturbation
Association: gene-gene perturbation associations by differential expression of gene A following perturbation of gene B
Measurement: gene expression by RNA-seq

proteasome (prosome, macropain) subunit, beta type, 1. The proteasome is a multicatalytic proteinase complex with a highly ordered ring-shaped 20S core structure. The core structure is composed of 4 rings of 28 non-identical subunits; 2 rings are composed of 7 alpha subunits and 2 rings are composed of 7 beta subunits. Proteasomes are distributed throughout eukaryotic cells at a high concentration and cleave peptides in an ATP/ubiquitin-dependent process in a non-lysosomal pathway. An essential function of a modified proteasome, the immunoproteasome, is the processing of class I MHC peptides. This gene encodes a member of the proteasome B-type family, also known as the T1B family, that is a 20S core beta subunit. This gene is tightly linked to the TBP (TATA-binding protein) gene in human and in mouse, and is transcribed in the opposite orientation in both species. [provided by RefSeq, Jul 2008] (NCBI Entrez Gene Database, 5689)

Increased expression (246):
SH2D2A, ABT1, ESRRA, KIT, NEXN, GTF3C4, SHFL, ADAMTS14, ADCY8, EIF2B1, MEGF11, RAD9A, PCDHA10, RCOR3, FXYD7, ZBTB49, NME9, LRRC37B, MEF2B, CLEC11A, SH3RF3, SH3BGRL3, NEU3, JUNB, USP27X,
HYAL3, ZNF667, NOXO1, HPCAL1, BMF, SLU7, IRAK4, ZNF202, METRNL, ADAMTS5, PHKG1, CCDC85A, SHB, GNG11, S100A5, TMEM125, SLC43A3, PLEKHM2, ECHDC2, CRYGS, PARD6A, RHD, ASGR1, NUDT19, TMEM82,
C19orf33, ZNF182, SYCE2, BSN, RDH12, RPUSD3, TMEM74, TJP3, KIAA0930, MTA2, CYTL1, BRPF3, ALKAL2, ZNF600, DOK1, RASD2, PAFAH2, WDSUB1, TBC1D9, MRC2, MVB12A, TOR1AIP1, FBXO24, TRIM34, BCAN,
ZNF221, TLCD5, WHRN, BBOF1, TMEM276, WDCP, ACAP3, SAPCD1, NCKIPSD, SATB1, ZNF224, POP1, METTL6, ABCB10, PTPRT, ZDHHC12, PPP1R15A, PKNOX2, NKRF, ZMAT5, IPO13, HMGCLL1, PLEKHG3, ENPP2, ZBTB17,
MFSD2B, DOLK, C21orf91, DNAL4, SOCS2, PCK2, EXOC3L2, CREB3L1, ZNF570, GLA, CTU2, ATP12A, IL11RA, PLA2G4B, BTNL9, DXO, RARA, WDR47, CBX4, THNSL1, MAPK3, TEKT3, THAP1, HSPBP1, COL21A1,
SPIRE2, ADCY7, NBPF9, HS3ST2, TFAP2E, LRRC46, KLHDC9, EFHC2, GALK1, IBA57, GP6, TCEANC, INF2, DNASE1L1, AP5Z1, C16orf46, AIF1, DHRS13, ACTN3, CDADC1, TM4SF18, TC2N, ZBTB7A, FBXO16, SAP30,
LYPD5, NADK2, SCRIB, STIM1, LRP5, LRP3, PLCL2, LRRC4, CHST14, CHST15, DYNLT3, ZNF510, GNS, CFD, GNG2, GEMIN8, HLA-DMA, WNT5B, NPAS1, CREB3, ZNF395, SESN1, JUN, MMP9, ZNF408,
MED30, SMIM1, TMEM158, AGPAT2, VPS37D, ZC3HAV1L, SREK1IP1, ZC2HC1A, SLC51A, ASXL3, CERCAM, ADAMTS17, ABHD6, FAM47E, BATF2, ANKRD35, DGKG, SLC27A1, ZNF473, LPAR2, IL23A, PSRC1, JPH3, GHR, CYBA,
APCDD1L, ZNF891, ONECUT1, KANK4, SDC4, TBL1X, SARS2, TMEM192, ZNF484, BEX4, AMDHD2, PCOLCE, CKS2, NIF3L1, DNAJC16, SORCS2, C2CD2, PCYT1B, VSTM2B, KIFC1, TMEM101, ACSL3, IPO5, UQCC3, SIVA1,
SURF6, PGLS, DUSP7, STON1, PACSIN3, FGD5, CENPS, FAH, ALDH16A1, SEC61A2, YIPF2, POLQ, SEMA3F, SALL2, ZNF189, EEIG1, FIP1L1, KIFBP, CCN2, YIPF6, RPP21

Decreased expression (125):
- RHOA (ras homolog family member A)
- GLI3 (GLI family zinc finger 3)
- PPM1B (protein phosphatase, Mg2+/Mn2+ dependent 1B)
- LSR (lipolysis stimulated lipoprotein receptor)
- DGKB (diacylglycerol kinase beta)
- HMGA2 (high mobility group AT-hook 2)
- MOSMO (modulator of smoothened)
- QTMAN (queuosine-tRNA mannosyltransferase)
- IDE (insulin degrading enzyme)
- SELENOT (selenoprotein T)
- CNOT1 (CCR4-NOT transcription complex subunit 1)
- BUD13 (BUD13 spliceosome associated protein)
- MVD (mevalonate diphosphate decarboxylase)
- TRUB1 (TruB pseudouridine synthase family member 1)
- SEMA5A (semaphorin 5A)
- VPS26A (VPS26 retromer complex component A)
- ATG3 (autophagy related 3)
- SEL1L3 (SEL1L family member 3)
- MINDY2 (MINDY lysine 48 deubiquitinase 2)
- PRR14L (proline rich 14 like)
- ELP4 (elongator acetyltransferase complex subunit 4)
- FMR1 (fragile X messenger ribonucleoprotein 1)
- MFSD8 (major facilitator superfamily domain containing 8)
- FOXH1 (forkhead box H1)
- GAREM1 (GRB2 associated regulator of MAPK1 subtype 1)
- CPSF7 (cleavage and polyadenylation specific factor 7)
- HDHD2 (haloacid dehalogenase like hydrolase domain containing 2)
- DDX17 (DEAD-box helicase 17)
- BICD2 (BICD cargo adaptor 2)
- PBX1 (PBX homeobox 1)
- MAP2K4 (mitogen-activated protein kinase kinase 4)
- FNDC3A (fibronectin type III domain containing 3A)
- EZH2 (enhancer of zeste 2 polycomb repressive complex 2 subunit)
- CENPN (centromere protein N)
- PIK3CB (phosphatidylinositol-4,5-bisphosphate 3-kinase catalytic subunit beta)
- MEF2A (myocyte enhancer factor 2A)
- RPLP1 (ribosomal protein lateral stalk subunit P1)
- ORC1 (origin recognition complex subunit 1)
- FAM133B (family with sequence similarity 133 member B)
- NFATC3 (nuclear factor of activated T cells 3)
- CEP43 (centrosomal protein 43)
- GREB1 (growth regulating estrogen receptor binding 1)
- SF3A1 (splicing factor 3a subunit 1)
- VCAN (versican)
- RC3H1 (ring finger and CCCH-type domains 1)
- POMK (protein O-mannose kinase)
- PMPCB (peptidase, mitochondrial processing subunit beta)
- NFE2L2 (NFE2 like bZIP transcription factor 2)
- PPIL3 (peptidylprolyl isomerase like 3)
- IMPA2 (inositol monophosphatase 2)
- PPP2R3B (protein phosphatase 2 regulatory subunit B''beta)
- ATAD1 (ATPase family AAA domain containing 1)
- RNF111 (ring finger protein 111)
- IGDCC3 (immunoglobulin superfamily DCC subclass member 3)
- ESYT2 (extended synaptotagmin 2)
- CHM (CHM Rab escort protein)
- CCNK (cyclin K)
- TBCA (tubulin folding cofactor A)
- DYNLL2 (dynein light chain LC8-type 2)
- RLF (RLF zinc finger)
- PRKCSH (PRKCSH beta subunit of glucosidase II)
- MND1 (meiotic nuclear divisions 1)
- PPP4R4 (protein phosphatase 4 regulatory subunit 4)
- ADAMTS12 (ADAM metallopeptidase with thrombospondin type 1 motif 12)
- NUP62 (nucleoporin 62)
- CACNG7 (calcium voltage-gated channel auxiliary subunit gamma 7)
- UBA6 (ubiquitin like modifier activating enzyme 6)
- GLUL (glutamate-ammonia ligase)
- RBM27 (RNA binding motif protein 27)
- TNFAIP8 (TNF alpha induced protein 8)
- ZZZ3 (zinc finger ZZ-type containing 3)
- SMAD3 (SMAD family member 3)
- CRYM (crystallin mu)
- LRPAP1 (LDL receptor related protein associated protein 1)
- PRKCZ (protein kinase C zeta)
- ARHGAP42 (Rho GTPase activating protein 42)
- TFE3 (transcription factor binding to IGHM enhancer 3)
- SCFD2 (sec1 family domain containing 2)
- FAM204A (family with sequence similarity 204 member A)
- CARS2 (cysteinyl-tRNA synthetase 2, mitochondrial)
- SH3GLB1 (SH3 domain containing GRB2 like, endophilin B1)
- MIMS1 (mitochondrial inner membrane structural 1)
- QRICH1 (glutamine rich 1)
- SRFBP1 (serum response factor binding protein 1)
- LCOR (ligand dependent nuclear receptor corepressor)
- EFCAB14 (EF-hand calcium binding domain 14)
- PLEKHB2 (pleckstrin homology domain containing B2)
- FANCD2 (FA complementation group D2)
- SLC25A27 (solute carrier family 25 member 27)
- KLHL20 (kelch like family member 20)
- KCTD8 (potassium channel tetramerization domain containing 8)
- BET1 (Bet1 golgi vesicular membrane trafficking protein)
- UBR3 (ubiquitin protein ligase E3 component n-recognin 3)
- ETV6 (ETS variant transcription factor 6)
- CIAO1 (cytosolic iron-sulfur assembly component 1)
- MAP1LC3B (microtubule associated protein 1 light chain 3 beta)
- NPEPPS (aminopeptidase puromycin sensitive)
- LIMS1 (LIM zinc finger domain containing 1)
- EIF4B (eukaryotic translation initiation factor 4B)
- EEF1A1 (eukaryotic translation elongation factor 1 alpha 1)
- RPSA (ribosomal protein SA)
- TSC22D1 (TSC22 domain family member 1)
- IDH2 (isocitrate dehydrogenase (NADP(+)) 2)
- UBXN4 (UBX domain protein 4)
- TM9SF3 (transmembrane 9 superfamily member 3)
- SRSF9 (serine and arginine rich splicing factor 9)
- FBXW11 (F-box and WD repeat domain containing 11)
- PHGDH (phosphoglycerate dehydrogenase)
- HMBOX1 (homeobox containing 1)
- BMERB1 (bMERB domain containing 1)
- SPEN (spen family transcriptional repressor)
- SACK1D (scaffolding CK1 anchoring protein D)
- TPST2 (tyrosylprotein sulfotransferase 2)
- INPP5F (inositol polyphosphate-5-phosphatase F)
- TLN2 (talin 2)
- ALDH9A1 (aldehyde dehydrogenase 9 family member A1)
- CAAP1 (caspase activity and apoptosis inhibitor 1)
- PPIC (peptidylprolyl isomerase C)
- TRPC4 (transient receptor potential cation channel subfamily C member 4)
- CDCA7 (cell division cycle associated 7)
- ZNF33A (zinc finger protein 33A)
- RRM2B (ribonucleotide reductase regulatory TP53 inducible subunit M2B)
- TPM2 (tropomyosin 2)
- UNG (uracil DNA glycosylase)
- VAV2 (vav guanine nucleotide exchange factor 2)
